# Hydralazine-280 mg/kg in Water-Rat-Liver-3d

Organism: Rattus norvegicus
Source: Enrichr library DrugMatrix
Set type: genes differentially expressed in rat or human cells and tissues after a compound
Resource: https://ntp.niehs.nih.gov/drugmatrix/

Up-regulated or higher (314):
Abcb11, Abcb6, Abcc3, Acaa1b, Acox1, Acsl4, Acsm2, Acss2, Adamts1, Adamtsl4, Adh1c, Adh4, Adhfe1, Adora3, Adra1b, Afg3l2, Ahcy, Akr1c14, Akr1d1, Akr7a3, Aldh6a1, Ang, Ankrd13c, Anxa1, Aox1,
Ap2m1, Apcs, Apoa2, Apoa5, Apoe, Arf4, As3mt, Asgr1, Aspg, Asxl1, Tat, Atf3, Atg12, Atp1b1, Atp5f1a, Atp5mf, Atp6ap2, Azgp1, Banf1, Bcap31, Bpnt1, Bri3, Btg2, Bud23, C1qbp,
C4bpb, C9, Ca5a, Capn15, Cbs, Cd14, Cd63, Cdv3l1, Cept1, Cfl1, Chchd3, Chpt1, Chst10, Clic2, Clk4, Cnn3, Cnot10, Cox18, Cpn1, Cpt2, Creg1, Cth, Ctsl, Cyb5a, Cyp1a1,
Cyp1a2, Cyp2c6, Cyp2e1, Cyp3a18, Cyp3a23-3a1, Cyp7a1, Dapk1, Dcxr, Ddx27, Decr1, Dhtkd1, Diaph1, Uox, Dpp4, Dpyd, Dram2, Dsp, Dusp7, Ebp, Ehhadh, Eif3h, Eif4a1, Emc3, Enc1, Ephx1,
Ephx2, Erlin1, Faap24, Fads1, Fbxw5, Fcgrt, Fetub, Fh, Fmo5, Ftcd, G6pc1, Gc, Gchfr, Gck, Gclc, Gclm, Ghdc, Glod5, Gls2, Glyatl2, Gsta2, Gstm1, Gsta3, Gstp1, Gstt3, Haao,
Hadh, Herpud1, HIAT1, Hmga2, Hmgcr, Hnrnpk, Hnrnpm, Hp, Hpn, Hprt1, Icam1, Ifrd1, Igfbp2, Ik, Il33, Inhbe, Irak1, Itpa, Jade1, Jun, Kcna2, Kdelr2, Klf15, Pnp, Klkb1,
Kmo, Lamtor2, Lgals8, LOC120102456, LOC679725, Lypla2, Macrod1, Maob, Marchf6, Mat1a, Mdfic, Mdh2, Mfsd2a, Mgat1, Mgat3, Mgst1, Mmp2, Mrps30, Mrps31, Mrps5, Msmo1, Mtarc2, Mtss1, Ndel1, Ndfip1,
Ndufb5, Ndufs2, Nedd8, Nfib, Nipsnap1, Nlgn2, Nme2, Nptxr, Nqo1, Nr1i2, Nrbp2, Nudt4, Opa1, Os9, Osbpl9, Pabir1, Pacsin2, Pah, Papss1, Pbld1, Pcbp1, Pcca, Pck1, Pdia5, Pdlim1,
Pecr, Per1, Perp, Pex5, Pgcka1, Pgrmc1, Pkdcc, Pld2, Plpbp, Plpp2, Plpp3, Pnrc1, Pon2, Popdc2, Ppif, Ppp1cb, Ppp4r3a, Prdx1, Prelid1, Prodh1, Prps1, Psmd2, Psme1, Psme4, Ptpn21,
Rab21, Rai14, Rapgef4, Rbis, Rbm3, Rbm8a, Rbp1, Reep6, RGD1564906, Rida, Rnase4, Rnaset2, Rnd2, Rnf128, Rnf139, Rpl12, Rps3a, Rps8, Rpsa, Rufy3, Scn4a, Sdhd, Sds, Selenbp1, Serpina10,
Serpina3c, Serpini2, Sft2d2, Shmt2, Sik1, Slc10a1, Slc22a18, Slc25a25, Slc26a8, Slc27a2, Slc38a2, Slc38a3, Slc40a1, Slc6a13, Slco2b1, Smad5, Snrnp25, Srd5a1, Ssx2ip, Stard10, Stard7, Stradb, Stt3b, Sult1a1, Sult2a1,
Tacr1, Tcp1, Tfrc, Tgoln2, Timm13, Timm8a1, Tm4sf4, Tmed9, Tmem134, Tmem14c, Tmt1a, Tnf, Tomm22, Tprg1l, Tpt1, Trpm7, Tsku, Ubl3, Ugdh, Ugp2, UGT1A6, Ugt2b15, Upb1, Uqcrh, Urod,
Usp14, Usp2, Usp33, Vdac2, Vdac3, Vegfa, Vmp1, Vps51, Xylb, Zfand2b, Zfand6, Zfp36, Zfp36l1

Down-regulated or lower (286):
Abcc6, Acadl, Acadm, Acly, Acsl1, Adi1, Adipor2, Adss2, Adtrp, Akr1a1, Alb, Aldh3a2, Amfr, Anapc11, Ankrd46, Apoa1, Apoc1, Arpc1a, Asic3, Atp5mc1, Atp5mc3, Atp5po, Baat, Babam2, Bcas2,
Bckdhb, Bola3, Bsg, C13h1orf115, C18h18orf32, C3, C4bpa, Ca3, Camk1, Canx, Cavin3, Ccdc47, Ccl6, Cd302, Cd74, Cdc42, Cdo1, Cela1, Ces1c, Cideb, Cisd1, Clu, Cmbl, Cmpk1, Coa5,
Col4a1, Comt, Copa, Cope, Cops9, Cox7b, Cpb2, Crem, Crym, Csad, Csrp1, Cstb, Cxcl12, Cyp2a2, Cyp2c11, Cyp2c22, Ddc, Dgat2, Dhrs3, Dio1, Dnajc3, Dnase1l3, Dus1l, Dynlt3, Echdc2,
Echs1, Eci3, Eef1b2, Eef2, Egfr, Eif2s1, Enpp2, Erp29, Etf1, Ethe1, Fabp1, Fabp7, Fahd2a, Fasn, Fbp1, Fbxo9, Fcna, Fgb, Fkbp11, Fmo1, Fth1, G0s2, Gamt, Gbe1, Gckr,
Gdi2, Gnmt, Gnpnat1, Grhpr, Hacl1, Hal, Hao2, Helz2, Hmgn1, Hrg, Hsd17b10, Hsd17b2, Hsd17b6, HSD3B, Hspa5, Hypk, Isca2, Itih3, Itih4, Itm2c, Khk, Kynu, Lcat, Ldha, Ldhal1,
Ldhd, Lhpp, Lias, Lipc, Lman1, Lmbrd1, LOC100910973, LOC120101643, Lrp1, Manf, Map2k5, Mbl1, Mgat4b, Mgmt, Mif, Mlycd, Mpc1, Mpp1, Mrpl17, Mrpl32, Mrps16, Mrps23, Mrps24, Mrps25, Mrps33,
Mrps7, Msrb1, Mtch2, Mterf4, Naxe, Ndufa10l1, Ndufb11, Ndufb8, Ndufs7, Nfe2l2, Nit2, Nr1h3, Nrep, Nubp1, Oaf, Orm1, Osgin1, P4hb, Pacsin3, Pdia4, Pfdn1, Pfdn5, Pfkfb1, Pgap6, Phb2,
Pigr, Pklr, Plac8, Plg, Polr2i, Pon1, Ppp1r14a, Ppp1r3c, Prdx4, Prkd3, Prph, Psma4, Psma6, Psmb3, Psmb7, Psmb9, Psmc2, Pts, Pttg1ip, Puf60, Pxmp2, Pyroxd2, Rab29, Ran, Rarres2,
Rcbtb2, Rdh11, Retsat, RGD1561181, RGD1565157, Rnf10, Rnf19a, Rnls, Rpl10, Rpl10a, Rpl32, Rpl39, Rpl6, Rps10, Rps11, Rps15, Rps17, Rps19, Rps20, Rps6, RT1-Da, Sar1b, Scp2, Sdf2l1, Sdhb,
Sec22b, Selenof, Selenop, Serp1, Serpina3m, Serpina3n, Serpind1, Serping1, Sert1, Sigmar1, Skap2, Slc16a1, Slc19a2, Slc25a30, Slc37a4, Slc46a1, Slc66a2, Smim14, Smpd1, Snw1, Sparc, Spp2, Srsf11, Ssr2, Stac3,
Stat3, Stmn1, SULT1C1, Sult1e1, Sumo3, Swi5, Taldo1, Tars1, Tbca, Timm23, Tmbim6, Tmem126a, Tmem176a, Tmem205, Tmem223, Tmem50a, Tmem53, Tnfrsf9, Tram1, Tsc22d1, Tst, Tubb4b, Txn1, Tyrobp, Ube2l6,
Ubl4a, Uqcc2, Urah, Use1, Uxt, Vkorc1, Vps29, Wbp2, Wfdc2, Yipf1, Zdhhc4
